BRD-K60719499
Homo sapiens, Harmonizome dataset LINCS L1000 CMAP Chemical Perturbation Consensus Signatures

Set type: small molecule perturbation
Association: gene-small molecule associations by differential expression of gene following small molecule perturbation
Measurement: gene expression by L1000 assay

Increased expression (225):
PRSS23, TNC, ASMTL, PPARA, CES3, ENDOD1, VPS13D, GATA2, NPC1, MAP4, HLA-A, SYNE3, IRF9, KLHL21, DTX4, UBE2H, ISG15, PARP4, DEFA6, ST6GALNAC2, RGS9, TARDBP, GATAD2A, HERC6, ADCY8,
PARD3, INPP5D, TAF10, MEGF8, PGF, BIN2, GYS1, SLC35D1, DCAKD, A4GALT, CAB39L, ADAM19, CD177, HPS1, LYN, RPLP2, PLPPR3, NACC2, RAC2, BBOX1, IFIT1, TNRC6B, FOS, MX1, GATA3,
RAB14, UBTD1, DUOX1, TBC1D8B, RASGRP1, TSC1, BAMBI, FRY, PER1, GPER1, BIRC7, SRPX, TMCC2, USP20, ACVR2B, HEY1, KCNJ15, SLC27A6, ESPN, FARSA, CDH3, FBXO2, MLEC, PEX16, SLC52A1,
SPAG8, NUDT18, SORBS1, C2CD2, ZNF385D, CSNK2A2, PTPN1, LPXN, REEP2, NBPF10, SQSTM1, ZNF506, ABCC5, IFIT5, DOCK2, IFI6, IL3RA, RAB27A, ZBTB16, HDAC6, ZNF395, FMO5, IRGQ, NUP98, ZC3H4,
KANK1, FLT3, ACAP1, MRPL23, DDX60, SLC39A6, MBNL2, TGIF2, TRRAP, ATP7A, ARHGEF18, PLAT, HUWE1, SLC1A3, ATP13A2, RPL27A, CD22, FZD4, ZCWPW1, PLAAT2, HRAS, KRT6B, RHOH, SAT1, KCNE4,
INSR, NCLN, CAPN1, LRRN2, FLI1, PPP6R1, ZNF609, MKNK2, IGFALS, CORO2B, SPIB, THEMIS2, RGS5, GMEB1, SAP18, OSGIN1, PIGR, CA12, ENTREP1, POSTN, RBM15B, PDCD11, RSAD2, BARX2, GPX3,
THRAP3, DDX49, HLA-B, GCLM, CPA3, USP34, MYCBP2, TCF15, MMP15, PMP2, KCNJ5, NIPAL3, PLEKHA4, KXD1, CYBA, CANX, HSPA2, GLE1, IGSF1, R3HCC1, MYB, KIF13B, SOD1, KDM5A, ABCA1,
EPB41, SMU1, MAP4K2, PIP4K2A, IDH2, AKT2, RRP1B, SYT11, DNAH7, LILRA4, ATF3, S100B, CDC37, HSPB1, RUVBL2, PAX8, MORN1, POU2F2, DYNLL1, SACS, PRRC2B, RPL36, RARB, ADRA2C, SMG5,
SNX1, SCTR, ETV6, FNDC3B, CTSZ, LTBP1, SAMD14, GUCA2A, TAF1, CA2, RUNX1, GTF2F2, OSBP, WNT6, MAP3K2, MAPK14, PDE8A, ARL4C, ADAM10, BCL2, EFEMP2, P2RX5, PRNP, NUP133, GTF2F1

Decreased expression (273):
HSP90B2P, RAE1, MANSC1, ITGB5, STK25, GPR19, CLCC1, NUP42, SPAG16, SLC25A21, ZFP69B, DNAJC24, GINS2, LINC00667, TAF11, FASTKD2, PTBP2, MRS2, TOM1L1, SLC25A16, CSTF1, PPCS, CBR1, TMA16, TMEM168,
EIF4E2, DEK, NDUFA10, ATG4B, ARL15, KRABD4, RRP15, TAF1A, TBC1D19, FASTKD3, ASPHD1, PGRMC2, GUSB, PLAGL1, EXO5, KLHL23, ZSCAN12, HSD11B1, VCPKMT, SEC22A, C17orf75, SAYSD1, HESX1, COPS3, MAGEA1,
SEPTIN2, UNG, DEPDC1B, MLH1, ZNF223, SGCG, QTRT2, INSM1, ARL4A, LIN7C, TFAP2A, NAB1, ZKSCAN4, RPP40, MTERF4, RNF7, SNX2, GABRA4, SCML2, HEATR3, NDUFA5, HPF1, CDC73, FBXO4, CMC2,
PPT1, STAG3L4, CHMP3, STXBP5L, DTYMK, BLZF1, IL2, KLHL20, ZNF302, ERI2, SEPTIN7, UFSP2, PCSK1, PMCH, SS18L1, ECT2, PCDHB8, TDP2, SGCB, NFYC, ZNF391, AIRIM, PIGK, BRD9, B3GALT2,
NCALD, PRELID3B, KANSL2, CDKN2C, PHF14, TMEM186, NFS1, CBX3, ULK2, RAN, BLTP3B, DTWD1, GTF2E1, ACTL6A, AFDN-DT, ING2, TRMT61B, MCUB, ASTE1, PMPCB, DUSP12, MLX, RAB5A, OLR1, ZNF770,
TMEM11, RFPL1S, NFATC2IP, ATP5PB, MNS1, MANEA, ARHGAP45, TTTY15, PHOX2A, NFE2L3, DHX15, MMADHC, NSUN5P1, GLYR1, ZFP64, SNRNP35, BARD1, YIPF4, TIA1, GUCA1A, PCLO, BTN3A3, NUP62, KERA, KLHDC4,
BBS10, PRSS21, MGMT, EXOSC9, SLC30A10, VPS4B, CSTF2T, PCDHA9, ZMYM1, KARS1, STX1A, SPAST, CMKLR2, TRMT5, TNN, IMPACT, DCLRE1A, HIF1A, EZH2, TAS2R10, PRPH2, DCC, DPY19L1P1, FASTKD1, OCM2,
DECR1, AP5M1, TTI1, DENR, SRSF5, GSTT1, HERC2P3, CENPQ, PPP2R5C, TWIST1, AFG2B, ATP5F1E, DKK2, PUS3, SLC35A5, ANTXR1, PPIH, NUP54, MAP3K4, THUMPD1, ZNF200, ZFPM2, HOXA10, CEP97, DNAJB12,
UBA5, TMSB15A, TBCCD1, GIN1, GRIK2, NHS, VPS52, NAP1L1, TRIT1, RAB17, ORC4, MAGEA3, CEP152, WDR33, AADAC, UGT8, TRIP13, MAGOHB, UBE3A, GNG10, CTPS1, BUB3, ETAA1, H2BC17, NELFCD,
CDH10, COIL, PRPS1L1, N4BP1, NPTX1, MRPS18C, IRF2, SLC38A6, SLC25A24, ERGIC2, TCF12, PPFIA2, AGGF1, COXFA4, TNIP3, TRAPPC13, KNOP1, PPA2, MBIP, ZNF764, ANKRD7, GAPDHS, RAD17, TMEFF1, DUSP21,
RBPJ, ARHGAP11A, NEMF, RGS7, UBE2D1, RASAL2, SDHC, TYW2, PRDM13, TMEM106B, LAPTM4A, RPAP3, MAGEL2, CHML, PYGO1, TDG, NEUROD4, BMAL1, NDUFA2, UMPS, CDC25C, PLA2G12A, CSE1L
